Organism: Homo sapiens
Source: Enrichr library LINCS L1000 Chem Pert
Set type: genes differentially expressed after treatment with a drug or compound
Resource: https://clue.io/

Up-regulated or higher (38):
ISLR, MAFF, H2BC5, CNOT4, WT1, DLD, MMP7, ATP6V1D, IGFBP4, JAG1, EMX2, CEACAM7, TFAP2A, GDF15, STC2, FHL2, ECM1, VEGFA, LGR5, STEAP1, SERINC5, APOD, GPX2, CD24, HMOX1,
IGFBP3, GADD45A, LEF1, HERC6, STC1, ADAMTS1, CDKN1A, USP7, SQSTM1, TIPARP, ODC1, MOK, NETO2

Down-regulated or lower (40):
- DPYSL3 (dihydropyrimidinase like 3)
- S100A8 (S100 calcium binding protein A8)
- TAF9B (TATA-box binding protein associated factor 9b)
- EIF2S3 (eukaryotic translation initiation factor 2 subunit gamma)
- FHL1 (four and a half LIM domains 1)
- LMNB1 (lamin B1)
- SPARC (secreted protein acidic and cysteine rich)
- LAMP1 (lysosome associated membrane protein 1)
- COL3A1 (collagen type III alpha 1 chain)
- SCARB2 (scavenger receptor class B member 2)
- EZR (ezrin)
- ASCL1 (achaete-scute family bHLH transcription factor 1)
- FOLR1 (folate receptor alpha)
- GLUL (glutamate-ammonia ligase)
- SLC39A8 (solute carrier family 39 member 8)
- VCAN (versican)
- GALNT2 (polypeptide N-acetylgalactosaminyltransferase 2)
- PCLAF (PCNA clamp associated factor)
- RRM2 (ribonucleotide reductase regulatory subunit M2)
- CLIC4 (CLIC family member 4)
- ALOX5AP (arachidonate 5-lipoxygenase activating protein)
- RAB31 (RAB31, member RAS oncogene family)
- CDK6 (cyclin dependent kinase 6)
- TKT (transketolase)
- NIPSNAP1 (nipsnap homolog 1)
- CASP2 (caspase 2)
- SLC1A1 (solute carrier family 1 member 1)
- EIF4G1 (eukaryotic translation initiation factor 4 gamma 1)
- CPD (carboxypeptidase D)
- LYZ (lysozyme)
- KRT7 (keratin 7)
- GTF2I (general transcription factor IIi)
- BEX1 (brain expressed X-linked 1)
- SHC1 (SHC adaptor protein 1)
- CXCL13 (C-X-C motif chemokine ligand 13)
- SFN (stratifin)
- ELAVL1 (ELAV like RNA binding protein 1)
- PSME2 (proteasome activator subunit 2)
- GNS (glucosamine (N-acetyl)-6-sulfatase)
- SCD (stearoyl-CoA desaturase)

Gene list: LJP006 A375 24H-QL-XII-47-0.12
